# LJP006 MCF7 24H-PI-103-0.37

Organism: Homo sapiens
Source: Enrichr library LINCS L1000 Chem Pert
Set type: genes differentially expressed after treatment with a drug or compound
Resource: https://clue.io/

Up-regulated or higher (71):
- ACKR3 (atypical chemokine receptor 3)
- APOD (apolipoprotein D)
- BEX1 (brain expressed X-linked 1)
- BTG1 (BTG anti-proliferation factor 1)
- BTG2 (BTG anti-proliferation factor 2)
- CAMLG (calcium modulating ligand)
- CCNG2 (cyclin G2)
- CDK5RAP3 (CDK5 regulatory subunit associated protein 3)
- CREBL2 (cAMP responsive element binding protein like 2)
- CTDSP2 (CTD small phosphatase 2)
- CTSS (cathepsin S)
- EIF4B (eukaryotic translation initiation factor 4B)
- EPS8 (EGFR pathway substrate 8, signaling adaptor)
- ERBB3 (erb-b2 receptor tyrosine kinase 3)
- FBN2 (fibrillin 2)
- GPNMB (glycoprotein nmb)
- GSN (gelsolin)
- HES1 (hes family bHLH transcription factor 1)
- HLA-E (major histocompatibility complex, class I, E)
- HMOX1 (heme oxygenase 1)
- HSD17B11 (hydroxysteroid 17-beta dehydrogenase 11)
- IER5 (immediate early response 5)
- IFITM1 (interferon induced transmembrane protein 1)
- IGBP1 (immunoglobulin binding protein 1)
- IGF1R (insulin like growth factor 1 receptor)
- IRS2 (insulin receptor substrate 2)
- ITM2B (integral membrane protein 2B)
- KLHL24 (kelch like family member 24)
- LETMD1 (LETM1 domain containing 1)
- LPAR6 (lysophosphatidic acid receptor 6)
- MAST4 (microtubule associated serine/threonine kinase family member 4)
- MMP7 (matrix metallopeptidase 7)
- MXI1 (MAX interactor 1, dimerization protein)
- NEFL (neurofilament light chain)
- NR4A2 (nuclear receptor subfamily 4 group A member 2)
- NUPR1 (nuclear protein 1, transcriptional regulator)
- PAN2 (poly(A) specific ribonuclease subunit PAN2)
- PIK3IP1 (phosphoinositide-3-kinase interacting protein 1)
- PNRC1 (proline rich nuclear receptor coactivator 1)
- QARS
- RCBTB2 (RCC1 and BTB domain containing protein 2)
- RFX5 (regulatory factor X5)
- RGS10 (regulator of G protein signaling 10)
- RGS5 (regulator of G protein signaling 5)
- RHOV (ras homolog family member V)
- RNASET2 (ribonuclease T2)
- RPL31 (ribosomal protein L31)
- RPL37A (ribosomal protein L37a)
- RPL38 (ribosomal protein L38)
- RPS11 (ribosomal protein S11)
- SAT1 (spermidine/spermine N1-acetyltransferase 1)
- SCG5 (secretogranin V)
- SCNN1A (sodium channel epithelial 1 subunit alpha)
- SELENOP (selenoprotein P)
- SERPINF1 (serpin family F member 1)
- SH3BGRL (SH3 domain binding glutamate rich protein like)
- SNAP25 (synaptosome associated protein 25)
- SNHG32 (small nucleolar RNA host gene 32)
- SPARC (secreted protein acidic and cysteine rich)
- SPSB3 (splA/ryanodine receptor domain and SOCS box containing 3)
- ST6GALNAC2 (ST6 N-acetylgalactosaminide alpha-2,6-sialyltransferase 2)
- SULF1 (sulfatase 1)
- TMT1A (thiol methyltransferase 1A)
- TOMM20 (translocase of outer mitochondrial membrane 20)
- TRIM22 (tripartite motif containing 22)
- TXNIP (thioredoxin interacting protein)
- VCAN (versican)
- WDR45 (WD repeat domain 45)
- WFDC2 (WAP four-disulfide core domain 2)
- YPEL5 (yippee like 5)
- ZNF91 (zinc finger protein 91)

Down-regulated or lower (21):
- ACLY (ATP citrate lyase)
- EBP (EBP cholestenol delta-isomerase)
- ENDOD1 (endonuclease domain containing 1)
- EREG (epiregulin)
- FGFR2 (fibroblast growth factor receptor 2)
- GPM6B (glycoprotein M6B)
- GRWD1 (glutamate rich WD repeat containing 1)
- HNRNPAB (heterogeneous nuclear ribonucleoprotein A/B)
- KRT81 (keratin 81)
- LAPTM4B (lysosomal protein transmembrane 4 beta)
- MCM10 (minichromosome maintenance 10 replication initiation factor)
- NME1 (NME/NM23 nucleoside diphosphate kinase 1)
- ODC1 (ornithine decarboxylase 1)
- PARP2 (poly(ADP-ribose) polymerase 2)
- PNP (purine nucleoside phosphorylase)
- POLE2 (DNA polymerase epsilon 2, accessory subunit)
- PYCR1 (pyrroline-5-carboxylate reductase 1)
- RRM2 (ribonucleotide reductase regulatory subunit M2)
- TUBG1 (tubulin gamma 1)
- TYRP1 (tyrosinase related protein 1)
- USP7 (ubiquitin specific peptidase 7)
